Organism: Mus musculus
Source: Enrichr library RNAseq Automatic GEO Signatures Mouse
Set type: genes differentially expressed between conditions of a GEO RNA-seq study

Up-regulated or higher (250):
2010003K11Rik, 9130230L23Rik, A1cf, Aadac, Aamdc, Abat, Abcd3, Abhd6, Acad11, Acat1, Ace, Acot13, Acsm5, Acta2, Actg2, Acy3, Adgrd1, Adipor2, Adtrp, Agmo, Aifm1, Als2, Anks4b, Aoc1, Apeh,
Apol7c, Arhgap26, Asah2, Asb2, Atp1b1, Atp5me, B4galnt2, Bank1, Bche, Bco2, Bkgd, Btnl1, Btnl6, Btnl7-ps, C1qtnf12, C1qtnf7, Cap2, Casp7, Cdc42ep2, Cfd, Chdh, Chp2, Ckm, Cldn15, Clic5,
Cndp1, Cnn1, Colec10, Cox7a1, Cps1, Cpt2, Cracd, Cst6, Cth, Ctso, Cxcl11, Cyp2c23, Cyp2c55, Cyp2c68, D130043K22Rik, Ddc, Decr1, Decr2, Des, Dgkb, Dglucy, Dhrs7b, Dio1, Dock8, Eci1,
Eci3, Edaradd, Edem1, Efr3b, Entpd5, Entpd8, Erich4, Ero1b, Exoc3l4, Fahd1, Fam3b, Flacc1, Fmo5, Fuom, Gadd45a, Galm, Ganc, Gbf1, Gbp2b, Gcat, Gipc2, Gm11437, Gm21049, Gm21811, Gm38303,
Gm7652, Gnpda1, Gpat3, Gpc4, Gramd1c, Gramd2b, Grin2a, Gstk1, Gstm3, Gstt1, Gstt3, Gstz1, H2-DMb2, H2-T3, H2-T7, Hck, Hdhd3, Heatr5a, Hexa, Hexb, Hkdc1, Hsd17b6, Idi1-ps2, Ifi203, Ifi27,
Ifi27l2b, Igsf10, Ikbke, Irag2, Irf7, Itga8, Jph2, L2hgdh, Lct, Ldb3, Lipe, Lonp2, Lrat, Ly75, Magt1, Maob, Map3k13, Mapre2, Mavs, Mccc1, Mcfd2, Mcoln2, Mdh1, Mgl2, Mgst2,
Mocos, Mogat2, Mroh7, Mrps15, Mtmr4, Mxd1, Myl9, Mylk, Myo7a, Naaa, Nadsyn1, Naip5, Nat8f4, Ndufa3, Ndufa5, Ndufs1, Nlrp1b, Nlrp6, Nr1h3, Nuak2, Oas3, Oat, Otc, Pax8, Peak1,
Pfkp, Pgm5, Phlpp2, Pigg, Pld1, Pm20d1, Popdc2, Ppip5k1, Ppm1h, Ppp2r5d, Prlr, Proz, Psmb10, Pstpip2, Tep1, Ptgr2, Pxmp2, Reg3a, Rnf186, Rragd, Samhd1, Scoc, Sel1l3, Sema6a, Sh3d19,
Siae, Slc10a5, Slc12a7, Slc23a1, Gda, Slc25a34, Slc31a1, Slc5a11, Slc5a4a, Slc5a4b, Slc5a9, Slc60a2-ps1, Slc7a15, Spns3, Srpx, Srr, Synpo, Sypl2, Tbc1d31, Tcim, Thrb, Timmdc1, Tm6sf1, Tmem106a, Tmem139,
Tmem19, Tmem86b, Tmt1b, Tnfaip8l3, Tnfsf13b, Tob1, Tpm2, Tppp, Trim30d, Trim31, Trim38, Tstd3, Ttll2, Tubal3, Uba7, Ube2l6, Ugdh, Ugt2a3, Ugt2b35, Ugt2b36, Umad1, Wipf3, Wscd2, Zc3h12d, Zfp773

Down-regulated or lower (250):
1110004F10Rik, 1500011B03Rik, 2410002F23Rik, 3110053B16Rik, Abca5, Abl2, Acsl4, Adgrf1, AI846148, Aim2, Ankrd13b, Arf2, Arhgap35, Arhgef28, Arid5a, Arid5b, Arl2bp, Armc10, Asb6, Asxl1, Atp6-ps, Baiap2, BC048403, Bcor, Bean1,
Bok, Camsap1, Camsap2, Cblb, Ccdc122, Ccdc149, Ccdc85a, Cct2, Cd14, Cdhr1, Cdk2ap1, Cdyl, Ceacam10, Celsr1, Ces3a, Ces3b, Chd6, Chic2, Chil3, Clcf1, Clu, Cplane1, Csnk1e, Ctla2a, Ctsh,
Cxcr4, Ddx19b, Ddx27, Dhx32, Dlg5, Dock7, Dync2h1, Edn1, Egfr, Lbp, Eif2ak4, Eif4ebp3, Entpd3, Entpd4, Epn2, Ern2, F3, Fam177a, Fbxw10, Ffar4, Fgfr4, Fhdc1, Fmnl2, Fzd3, Fzd6,
G6pc1, Gars1, Gcnt1, Gm10163, Gm10762, Gm11110, Gm7334, Gml, Gml2, Gpcpd1, Gpr137b, Gpr15lg, Gpr161, Greb1, Gxylt1, H1f2, H2aj, Hmga1, Hnf1b, Hoga1, Hoxa3, Hpn, Hs3st1, Hsp90ab1, Ica1,
Igdcc4, Il1a, Il1r2, Itga5, Kcnq1, Kctd10, Klhdc2, Lamb3, Lamc2, Lef1, Lgmn, Lox, Ly6g, Mapk4, Lpcat4, Mboat2, Micu3, Morc2a, Mthfd1l, Mycbp2, Myo10, Naaladl2, Natd1, Nbea, Nek7, Nin,
Nob1, Nphp3, Nrip3, Nrn1, Nsf, Ntmt1, Odf2, Or8b53, Pabpc1l, Pald1, Parp3, Patz1, Pbx3, Pdp1, Pgap1, Phax, Phf21b, Phf7, Plekhg3, Plin5, Plp2, Poln, Ppfibp1, Ppl, Prdx6,
Prex2, Prrg4, Ptk7, Ptrhd1, Qsox1, Rab31, Ramp3, Rbm3, Rcan2, Rell1, Reps1, Rest, Retnlg, Rev3l, Rhoj, Ripor2, Rmp64, Rnf217, Rnf4, Rnf43, Rnmt, Rpap2, Rpl12, Rpl17-ps5, Rpl36,
Rps10, Rps2, Rrm2, Rwdd2a, S100a8, Samd10, Scmh1, Sema3c, Sema4c, Sgsm3, Slc17a9, Slc23a3, Slc25a4, Slc36a4, Slc38a2, Slc39a8, Slc5a3, Slc66a2, Slc75a1, Slc7a2, Snhg16, Snx10, Snx22, Snx24, Sorcs2,
Sox12, Sox5, Sox9, Spata6, Srgap1, Tanc2, Tc2n, Tcea2, Tcf12, Tcf4, Tgfbr2, Thsd1, Thumpd1, Tincr, Tlr2, Tmem131l, Tmem265, Tmem63a, Tmem9, Tmsb15b2, Tnfaip8l1, Tox3, Trib2, Trim24, Trim62,
Ttc6, Ttll7, Ttn, Ttr, Txnrd3, Ube2i, Usp22, Vma12, Wipi1, Wrnip1, Wtip, Wwtr1, Zbed3, Zbtb42, Zc3h12c, Zfas1, Zfp1, Zfp112, Zfp12, Zfp282, Zfp503, Zfp775, Zswim4, Zwint

Gene list: Expansion Bacteriophages Worsens Colitis GSE124123 1
Study: GSE124123
